Gene list: CPC006 HT29 24H-fk506-22.2
Species: Homo sapiens
Database: Enrichr library LINCS L1000 Chem Pert
Set type: genes differentially expressed after treatment with a drug or compound
Resource: https://clue.io/

Up-regulated or higher (81):
TANK CBLL1 ZSCAN32 APOE BRCA2 SMC1A DDB1 CEP76 APOC4 ZNF783 PTPRF AP2B1 NOP14-AS1 CAT CNOT1 COL8A2 SNCA DYRK2 RELB DCAF10 ZNHIT6 CYP2W1 C2CD5 APOD ARMC6
CNPPD1 NT5C MAGI1 ZNHIT2 KNG1 CDC14B EPRS1 MVB12B TRPM3 ASB4 DYNC2LI1 KLK8 HEXB ADH5 NPHP4 CPD ACD ASB6 RRP8 DGCR8 KRT5 FLJ42627 BTF3P11 ATXN2L DICER1
ALDH1L1 OGT DNASE1L2 JUN PLCE1 ZNF79 AVIL APOOL CLDND1 PROS1 ACOX1 DUSP7 SDHAF3 TADA3 MAIP1 ASRGL1 ITSN1 DRD2 CCL25 KCND3 HSPG2 GGTLC1 CDH3 EPN2 ALDOA
CLEC1B H3C11 BMP7 ABR DPT BOLA1

Down-regulated or lower (41):
ADAR, ALDH3A2, ANO10, AREG, ARID4A, ASAP3, ATP2B1, ATXN7L1, BBIP1, BMP15, BPESC1, BRAP, CA12, CACNA1I, CACNB1, CCR1, CD47, CD7, CDK5RAP3, CENPE, CHRNB1, CLDN7, CNOT4, CPS1-IT1, DBH,
DR1, DYNLL1, DYRK1B, EXT2, GFAP, HBB, HFE, IGFBP1, KCNQ3, NFX1, NOP14-AS1, PDIA6, PPWD1, SMAD3, TMED10, XK
